Organism: Mus musculus
Source: Enrichr library Gene Perturbations from GEO
Set type: genes differentially expressed after knockdown, knockout, mutation or overexpression of the named gene
Resource: http://www.ncbi.nlm.nih.gov/geo/

Up-regulated or higher (358):
1700012A03Rik, 1700018F24Rik, 1700129C05Rik, 1810055G02Rik, 2010003K11Rik, 2410017I17Rik, 4930555K19Rik, 4932416K20Rik, 4933416I08Rik, 6030498E09Rik, 8430429K09Rik, 9030619P08Rik, A4gnt, Abcd2, Acnat2, Acot2, Acot3, Acot4, Acss3, Actr3b, Acyp2, Alpk1, Anxa5, Aoah, Apoa4,
Aqp8, Arhgef37, Arhgef9, Arl10, Arpp19, B430209F14Rik, B430212C06Rik, B930036N10Rik, Bbs4, BC061237, Bcam, Bcl3, Bet1, Bhlhb9, Bhmt, Btc, C730037M02Rik, C87414, Cabyr, Camkmt, Casp1, Catspere2, Ccdc122, Ccl3, Ccr2,
Ccr8, Cd14, Cd209a, Cd209d, Cd28, Cdhr2, Cdkn1a, Ces2c, Chek1, Chek2, Chi3l1, Cidea, Cidec, Clec4a1, Clec4b1, Cnga1, Crat, Creb3l1, Csprs, Cst7, Ctla2a, Ctsk, Cwc27, Cxcl1, Cxcl13,
Cyp2a22, Cyp2b10, Cyp2b13, Cyp2b9, Cyp2c38, Cyp2c39, Cyp2c55, Cyp4a14, Cyp8b1, D3Ertd751e, Daam2, Dbf4, Ddc, Degs1l, Dnajc12, E330020D12Rik, Elovl6, Extl1, Fam53b, Fbxl21, Fbxo25, Fitm1, Fkbp1b, Fkbp5, Flot1,
Fmr1nb, Gal3st1, Gan, Gem, Glod5, Gm12185, Gm12830, Gm3579, Gm4871, Gm527, Gm5589, Gm6133, Gm7334, Gml, Gna14, Gnai1, Gngt1, Gpam, Gpat3, Gpr65, Gprc5b, Gpx6, Gsta1, Gsta5, Gstm2,
Gstt3, Gtf2e1, Gzmd, Hba-x, Hcls1, Hycc1, Icam1, Ier3, Ifi208, Ighm, Ighv3-6, Igk-V1, Igkv4-91, Igkv9-120, Igsf11, Il21, Il4, Irak3, Isl1, Itgb3bp, Klk1b22, Lacc1, Lcn2, Leap2, Lgals1,
Lgi1, Lipg, LOC637260, Lpin1, Lratd2, Lrtm1, Ly6f, Map3k13, Mapre1, Mbd1, Mdp1, Meioc, Mela, Mfsd2a, Mgat4f, Mgp, Mid1, Mir100hg, Mir128-1, Mir196a-2, Mir27b, Mir410, Mmd2, Mogat1, Moxd1,
Mptx1, Mrap, Ms4a7, Mt1, Mt2, Mthfd2, Mtnr1a, Mup5, Mvd, Mybl1, Nat1, Nat8f5, Ndufaf2, Nectin1, Nqo1, Nt5e, Ntrk2, Nudt10, Nup93, Nxpe2, Olig1, Omd, Opcml, Or1j12, Or2aj6,
Or2f2, Or4c103, Or4p8, Or52n2, Or5ac25, Or5h23, Or5h25, Or5k15, Or5m11, Or6c66, Or8k21, Orm2, Orm3, Osbpl3, Pard6g, Pcdh19, Pdk4, Pex11a, Pgd, Pgrmc2, Pierce1, Pik3r3, Plgrkt, Plin4, Plk3,
Pltp, Polr2d, Pparg, Ppp1r10, Ppp1r3b, Pramel15, Pramel52-ps, Prl3d3, Prlr, Proca1, Prrg3, Prtn3, Pvt1, Radx, Raet1a, Raet1b, Raet1e, Rbm11, Rcan1, Rcan2, Rdh16, Rdh18-ps, Rec114, Rgcc, Rgs13,
Rnf183, Rngtt, Rnu5g, Robo1, Rps23rg1, Rsad2, S100a8, S100a9, Saa2, Saa3, Samd12, Scara5, Cd36, Scgb3a2, Scin, Serpinb1a, Serpinb3a, Sfrp5, Spp1, Slc10a6, Slc13a3, Slc13a5, Slc15a5, Slc16a5, Slc17a8,
Slc22a15, Slc22a27, Slc22a3, Slc22a7, Slc25a19, Slc25a21, Slc35f2, Slc45a3, Slc8a1, Slfn4, Slx4ip, Smarca5, Snora75, Sobp, Sofu1, Spin4, Spon2, Sprr2i, Ssxb8, Stap1, Steap4, Stk38l, Sult1e1, Sycp3, Taar7e,
Tas2r131, Tbc1d25, Tbc1d7, Tceal5, Tceal8, Me1, Tcim, Tcstv1a, Tenm3, Tex12, Tex24, Tfcp2l1, Tfrc, Themis, Thrsp, Tipin, Tjp3, Tlr2, Tlr5, Tmc5, Tmem273, Tmem98, Tmie, Tox, Trat1,
Treh, Trim12a, Trim13, Tsc22d1, Tsku, Tspyl4, Tuba8, Tubb2a, Tubb2a-ps2, Tubb4a, Tubgcp5, Tyw5, Ube2dnl2, Ube2u, Ubl5b, Uck1, V165-D-J-C mu, Vmn2r1, Vmn2r112, Vmn2r56, Vmn2r81, Vnn1, Zfp345, Zfp418, Zfp42,
Zfp442, Zfp54, Zfp605, Zfp607a, Zfp810, Zfp872, Zfp979, Zfp980

Down-regulated or lower (242):
2810459M11Rik, 4933427I18Rik, 5730408K05Rik, 7330403C04Rik, A1bg, AB041806, Abca8a, Actl6b, Actn3, Adam1b, Adgrf1, Adh6-ps1, Ak4, Alb, Ankrd61, Aph1b, Apoa1, Apoe, Arrdc3, Art2b, Asphd2, BC021891, BC049635, Bcl6, Bmf,
Ca1, Catsperz, Ccdc190, Ccl7, Ccl8, Cd19, Cdh1, Cdh15, Cdkn2a, Cdrt4, Chlsn, Chrna7, Chst3, Chst4, Cldn15, Cldn24, Clec2h, Clec2i, Cpz, Crispld2, Crtac1, Cyb5r1, Cyp2ab1, Cyp2d12, Cyp2g1,
Dach1, Dbp, Dclk3, Def6, Derl3, Dok3, Dsn1, E330012B07Rik, Eif1ad15, Emp2, Enpp6, Ermard, Esm1, F11, Fabp5, Fbxo21, Fgg, Fthl17e, Fthl17f, Fzd8, Rgs16, Gli3, Gm1123, Gm13629, Gm14461,
Gm16551, Gm5544, Gpcpd1, Gpr146, Gpr17, Gpx2, Grem2, Grm8, Gsn, Gstp1, Gsx2, Gvin1, Gykl1, H2-Ab1, H2-Eb1, H2al2b, Hbq1b, Hey2, Hrct1, Hsd17b6, Hsd3b4, Hsd3b5, Ifna13, Igfbp2, Igfl3,
Igkv1-117, Igkv8-30, Iglc3, Irs2, Kcna1, Kcnb1, Kir3dl1, Klhl29, Klk1b27, Krtap19-1, Krtap6-7, Lepr, Lifr, Lmod3, Sap25, Lrcol1, Lrrtm3, Maff, Mall, Maneal, Map2k6, Mcpt4, Meg3, Meltf, Meox2,
Mettl21e, Miga1, Mir216b, Mir323, Mir346, Mir680-1, Mplkip, Mpz, Mrgpra9, Myl1, Mylk4, Nab2, Ndrg1, Ndufs4, Nipal1, Myc, Nxph3, Ocln, Olig3, Oprk1, Or10al6, Or10h28, Or12d17, Or1p1, Or2d3,
Or2d4, Or2j3, Or2j6, Or2t43, Or3a10, Or4a79, Or4f56, Or4k52, Or52ae9, Or52s6, Or5a1, Or5b107, Or5d43, Or6c201, Or6c208, Or6c3b, Or6d15, Or6k6, Or7c74, Or8g18, Or8j3b, Pax1, Pclo, Peli3, Penk,
Per3, Pi15, Plat, Rbp7, Pramel19, Psca, Rab38, Rapgef4, Rasl11b, Rbp1, Rcvrn, Reep1, Rn28s1, Rnase1, Rnf186, Rnf39, Scarna13, Scn1b, Selenbp2, Sema3c, Siglec15, Slc30a2, Slc39a4, Slc7a13, Slc8b1,
Slitrk4, Smad7, Smad9, Sncg, Snora16a, Snora3, Snora52, Snora73a, Snora73b, Snord104, Snord15b, Snord33, Snord87, Sntg1, Socs2, Sprr4, Srpx, Stc2, Svs3b, Tbc1d30, Tent5a, Tex22, Tex48, Tff3, Ticam2,
Tmem207, Tmem213, Tmem45a, Tmem45b, Ucp3, Upp2, Vmn1r178, Vmn1r85, Vmn2r34, Vpreb1a, Wee1, Wfdc13, Wnt4, Zbtb48, Zfp300, Zfp385b, Zfp974

Gene set: Myc Myc +/- vs. WT mouse GSE55272 sample 1817
Study: GSE55272
